Organism: Mus musculus
Source: Enrichr library RummaGEO DrugPerturbations 2025
Set type: genes differentially expressed after treatment with a drug or compound
Resource: https://rummageo.com/

Down-regulated or lower (8):
Rgl3, Aspa, Gpr27, Abtb2, Aldh5a1, Trhr, P2rx1, Galnt14

Set: GSE164364 0 V 3 ZYMOSAN MOUSE
Study: GSE164364
